Organism: Homo sapiens
Source: Enrichr library RNAseq Automatic GEO Signatures Human
Set type: genes differentially expressed between conditions of a GEO RNA-seq study

Up-regulated or higher (250):
ATP2B4, PDE4D, LCP2, ABHD12, APOL3, RP5-850E9.3, PRKCB, PARP8, LEPR, RNF213, DTX3L, TNFRSF14, MORC1, ENO3, SATB1, PPP1R18, ITGB7, FMN1, JUP, FAM111A, BCL2, BLVRA, SCN9A, TPST2, DPYSL2,
RASAL3, NREP, CLIC1, DNAJB6, TMT1A, WASF1, PRTFDC1, SEMA5A, HLA-DRA, S1PR2, PHKB, IER5L, ELF3, DNM3, MVP, ZNF217, LCP1, TARS3, IFIH1, RAD52, SNTB2, EIF2AK2, TAP1, SH3BGRL2, STK10,
NELL2, FAT4, CD74, TAPBP, LUZP1, WHRN, NDE1, TLR4, HMGN5, PTGER4, MAN2B1, MARCHF4, CADM1, ARHGDIB, CTNNA1, ZFP36L2, TRPM8, SLC35F5, RALB, TPM3, PBXIP1, MYL6, TMC6, NUAK1, GGT1,
OTUB2, C1orf21, CCDC88A, ARL6IP5, GADD45B, DUSP6, ATP10D, SUPT3H, ITGB5, CARD16, CIITA, DENND3, NIBAN1, MAF, FAM231D, SQOR, AFAP1L2, JAK1, TCN2, ITM2C, OPTN, ZNF703, FMNL3, HLA-DPA1, IKZF3,
LAMP5, SYNE3, TMTC1, TRAF5, CCNE2, ETS1, UBE2L6, ANOS1, APPL2, CACNA1A, RXRA, INPP5D, NOG, STAT2, OAS2, KIAA0930, ASB2, ELMO2, ARHGEF6, KIFC3, TRIM72, MGAT5, LASP1, HLA-B, RASSF4,
AUTS2, WIPF1, STAT1, APOL2, TCF4, CDH2, APOBEC3C, HLA-DRB1, BIN2, HLA-DMA, TSPOAP1, BTN2A2, FLNA, CCS, RHOC, CEMIP2, RNF19B, RP11-500M8.7, CD59, IFIT3, SLC15A4, UBE2QL1, JAK3, BMF, TNC,
DDX60L, IL10RA, IRF1, GAS6, TRIP10, FCMR, TRIM38, HLA-DPB1, GPRC5D, ARPC1B, CPNE3, KLF3, DNAJC5B, RTN4RL2, DDAH2, NQO1, ACAP1, CCND2, HLA-C, SELENOP, P2RX4, SMARCA2, ELOVL6, ANXA6, ULK2,
FNBP1L, IL2RG, APOBEC3B, RP11-977G19.10, IQGAP3, P2RY6, TMUB2, HERC2P2, CLU, ABTB2, CCR1, CASP1, ID2, EHBP1L1, PLD4, VAV1, GMFG, BTG1, TMSB4X, APOL6, TPM4, BST2, SH3RF3, PTPRM, MSN,
RAPGEF3, SLC37A4, ZNF692, RNF43, LPCAT2, ITGB8, GLI3, STING1, ETV1, ADAM8, CADPS2, ADA, BNIP3L, RUBCN, LHFPL2, TMC8, SDC2, PSMB9, ARPC2, IDH2, BTN2A1, ITGAL, RAPGEF1, PDE3B, BAMBI,
LAIR1, SH3RF1, SMAD1, PECAM1, PARP14, GOLM1, LACC1, RFLNB, LPCAT4, GLIPR2, TRAF3IP3, ISCU, ARHGAP18, CNN2, GYPC, GGT4P, FN1, TNS3, ATP7A, HSDL1, PARP10, SH2D2A, MYO1E, HLA-F, UTRN

Down-regulated or lower (250):
AC002310.11, AC006011.4, AC009022.1, AC010731.4, ACAT1, ACOT7, ADARB1, ADD2, ADO, AL161905.1, AMDHD2, AQP3, ARFGEF3, ASNS, ATL2, ATP1A3, ATP5F1D, B4GALT3, B4GALT5, BAG1, BCDIN3D, BHLHA15, BICD2, BTBD3, C1QBP,
C8orf33, CAMTA1, CCDC110, CCDC86, CDR2, CDV3, CEBPB, CELSR2, CHPF, COX6C, CRIM1, CTC-273B12.7, CTD-3074O7.11, CTTN, CTXN1, CUTC, CYB5R4, DASS-161H22.6, DCPS, DDX18, DDX21, DERL1, DHCR7, DNMT3B, EAF2,
EBAG9, EDEM1, EDRF1, EI24, EIF3C, ELOC, ERLEC1, FABP5, FAM156B, FAM162A, FAM167A, FAM234B, FAM3C, FASN, FBXL12, FDXACB1, FGFR3, FKBP11, FKTN, FMNL2, GARS1, GATA4, GCSHP5, GLB1L2, GLCCI1,
GLRX5, GPT2, GSR, GTF2H2B, HDHD5, HK2, HNRNPA1L3, HOMER3, HPDL, ICAM2, ID1, IDH3A, IDS, IGLL5, INMT-MINDY4, IQCB1, IRAK1BP1, ISCA1P1, ITGA6, JAG2, KCNG1, KCNN3, KCTD12, KDELR2, KIAA1217,
KICS2, KRT10, KRT8P12, LTBP1, MAFB, MAFK, MAGI1, MAK16, MAN1A1, MDM2, ME2, MINDY3, MKX, MMRN1, MRPL21, MRPS26, MRS2, MT2A, MTHFD2, MTMR7, MYADML2, MYC, MYO1D, MYRIP, MZT1,
NBPF15, NBPF9, NDFIP2, NDNF, NDUFAF4, NOS3, NPIPB5, NPM1, NPM3, NRAS, NUCLEOLIN, NUDT8, OCLN, OLFM4, OMA1, OSGEPL1, PABPC4, PARM1, PCCB, PCDH11X, PCID2, PDIA2, PDK1, PDP2, PDXP,
PGM3, PHAX, PHF14, PIK3AP1, PLA2G12A, PLD6, PMS1, PNO1, PNPT1, POLR1B, POLR3G, POU3F2, POU4F1, PPARGC1A, PPEF2, PPP1R12A, PRH1-PRR4, PRKAG3, PRPS2, PRR5, PSMG1, PTDSS2, PTP4A1, PUS7, PYCR1,
PYROXD1, RAB43P1, RELN, RITA1, RNF168, RNF8, RP11-124L9.2, RP11-231C14.4, RP11-326A19.5, RP11-411B10.8, RP11-490H24.5, RP11-529J17.3, RP11-864I4.1, RPL14, RPL21, RPS25, RPS7, SAMD9, SCD, SDHB, SGK3, SLC25A15, SLC25A4, SLC27A4, SLC29A1,
SLC3A2, SLC7A11, SLC7A2, SLC7A5, SLC7A5P2, SLC8B1, SMG1P1, SMIM26, SPON2, SPOPL, SRBD1, SRM, SRXN1, STX11, STX3, STXBP5L, STYX, SUB1, TEC, TESC, TFDP2, TIMM44, TMEM147, TMEM184A, TMEM255A,
TOMM20, TOMM5, TRAP1, TRIB1, TSLIG3B, TTLL7, TTN, TXNDC5, TXNRD1, TZMP1, UBA5, UBE2S, URI1, USP2, UTP20, WARS1, WDR12, WDR3, XBP1, XK, YBX3, YRDC, ZFP14, ZNF140, ZNF830

Gene list: Desensitize Lenalidomide Protecting Ikzfs GSE123660 3
Study: GSE123660
